# OXSR1 knockdown 96h HT29

Organism: Homo sapiens
Source: Enrichr library L1000 Kinase and GPCR Perturbations
Set type: genes differentially expressed after knockdown, knockout, mutation or overexpression of the named gene
Resource: https://clue.io/

Up-regulated or higher (300):
ABCC6, ABCC9, ABCD4, ABCG5, ACOXL, ADAMTSL2, ADCY10, ADGB, ADRA1B, AGBL2, AGBL3, AGFG2, AMELX, ANGEL2, ANKMY1, ANKRD36BP2, ANKS1B, AP3M2, ASCL2, ATP2B3, ATXN3, B3GALT5, BAZ2B, BPESC1, BTC,
C2CD3, C2CD5, CACNB2, CAT, CBY1, CCDC121, CCDC144A, CCDC40, CD28, CDADC1, CDKL1, CDY1, CEP162, CEP290, CES1P1, CFAP43, CFAP74, CHRNA3, CHRNB4, CHST8, CLBA1, CLOCK, CLTC, CPLX2, CPT2,
CPVL, CRHR1, CRYBA1, CTAGE1, CUL3, CYP2B6, CYP2F1, DEFB126, DIAPH3, DKFZP434C153, DKFZP547G183, DLGAP1, DLGAP2, DNAI2, DNAJC28, DOP1A, DPH5, DPY19L1P1, DYM, DZIP3, EDDM3A, EED, EEF1A1, EHHADH, EPPIN,
FAM131B, FAM186A, FAM224A, FARP2, FASLG, FASTKD2, FBXO4, FGF8, FLJ11292, FLJ13224, FLJ20712, FOXH1, FSCN2, FSTL4, FUT6, GARNL3, GCM1, GFOD1, GIP, GLRA1, GNPDA1, GNRH1, GP5, GP6, GPR162,
GPR32, GPR85, GPX5, GRIN2C, GRM5, GRM7, GSTA3, GUCY1A2, H2AC15, H4C13, H4C2, HAND1, HAND2, HAND2-AS1, HBQ1, HCG26, HEXA-AS1, HLA-DRB6, HNF4G, HOXA2, HOXD9, HRH4, HS3ST3B1, HTR1E, HTR1F,
HTR2A, ID2B, IGHV5-78, IL23A, KCNC2, KCNJ13, KCNQ1, KIAA0087, KLHL22, KLKB1, KLRF1, KNL1, KRT35, KRT84, KRTAP1-3, L3MBTL1, LCMT2, LDAH, LGALS4, LINC00260, LINC00474, LINC00588, LINC02249, LOC100127886, LOC1720,
LOC257152, LOC57399, LOC646934, LOC92249, LPAR4, LRCH1, LRRN2, LY6G6E, LZTS1, MAGEB3, MAGEB4, MAGIX, MAGOH2P, MAP1A, MAP3K13, MCF2L2, MLYCD, MMP16, MMUT, MORC1, MPIG6B, MROH9, MRPS14, MTMR10, MTRF1L,
MUL1, MYL7, MYO7B, NAT8B, NIN, NOL3, NOX3, NPHP1, NR1I2, NSUN7, NUDT7, OPRM1, OR2J2, OR7C1, OR7E87P, PAPOLA, PCNA, PDE6C, PDGFRA, PHF24, PIK3C3, PKD2L2, PLA2R1, PLAAT2, PLCE1,
POU6F1, PPARA, PPEF2, PPIA, PPP2R5C, PPY2P, PRKCQ, PRKN, PRO2012, PROZ, PRY, PTGDR, PYGO1, RAB15, RAB3GAP1, RAD21L1, RARS2, REPS1, RNF32, RNF5, RPA4, RPGRIP1L, RPL13P5, RPL27, RPS14,
RPS18, RPS2P45, RPS3A, RSPH14, RSU1, RYR2, SAYSD1, SCIN, SEC14L4, SEMA3D, SEMA4F, SHH, SLC25A17, SLC25A42, SLC4A5, SLC6A2, SNX29P2, SPACA1, SPATA1, SPEF1, SPICE1, SPIDR, SPO11, SPRED2, ST3GAL6,
STAMBPL1, STMN3, SUSD5, SYCE1L, SYNJ2BP, TADA3, TAF7L, TAS2R14, TAS2R4, TAS2R9, TBCE, TBX2, TECPR2, TESPA1, TEX12, THAP9, THRA, TIGD6, TK2, TLX2, TMEM212, TMOD2, TNR, TRAPPC11, TSGA10,
TSPAN2, TTC12, UNC93A, VHL, VSX1, WRNIP1, ZBTB14, ZBTB7C, ZFP64, ZFR2, ZNF157, ZNF224, ZNF225, ZNF234, ZNF235, ZNF250, ZNF343, ZNF355P, ZNF460, ZNF471, ZNF518A, ZNF571, ZNF667, ZNF780B, ZNF813

Down-regulated or lower (300):
NUP188, TRDN, CDKN2A-AS1, PTPRK, STRN, ARK2N, ACHE, NCOR2, KLK15, LNPEP, TNFRSF21, SLC19A1, LPCAT3, EXOG, BFSP2, ZNF710, MELTF, CCT8L2, DENND6B, GPR107, TRIM33, DUSP13B, AOC2, ST7L, MBTPS2,
MAPK8IP3, EPS15L1, GPR12, PSMA1, TFDP3, LOC100507164, ZDHHC24, BTRC, HIF3A, HCFC1, SBF1, EIF4G2, AVPR1B, FBP2, GTPBP1, CCR8, ATOSB, SUPT6H, DOP1B, CRYGA, SSX3, H2AP, BMP4, FLII, AFF2,
UEVLD, MCM3AP, NOP14, PIDD1, MSI1, TCP10L3, ELK4, PNPLA2, GLRA2, ZNF669, GPR39, ST3GAL4, LAP3, TEX13B, GPR75, ZNF550, FOXN1, EEF1AKMT2, MSH6, KRT38, KCNC3, C14ORF56, POP4, DNAJB12, RPL23A,
SLC75A1, LDLR, DRG2, PARD6B, CYB561, MXD1, C13ORF41, TANC2, LARP4B, VPS53, FOXN3-AS2, HNRNPU, RPLP1, GREB1L, SLC5A7, QPCTL, MYF6, PRKACG, NPY2R, TFDP1, LATS1, SLC25A30, SOX14, OCLM, LMTK2,
RPS24, BTF3, DYRK1A, TJP1, MID2, SIM2, GK2, TDRD1, ATP8A2, FRMD8, POLR2A, KIF25-AS1, SLC14A2, TMEM143, HSPA8, CSF2, BRF1, PTCH2, MTMR3, CBL, MAN1A2, NIT1, GAPDH, LARP1, PEX16,
NYX, DNAJC3, EIF3J, CACNG2, PHLDA2, SMG6, MAFK, TUBGCP2, MAT2A, PHF2, EP400, CCDC87, FUT5, EBNA1BP2, NUP98, CHAF1A, GPATCH2L, SLC25A22, TEX28, OVOL1, PTPN11, RPL19, TRPM6, AVPR2, HERC2P3,
TAAR5, LILRP2, IRS4, CELSR3, MAU2, PDE1C, SRRT, EXOSC2, JPT2, PREX2, PDLIM7, NCKIPSD, CLIP4, DOCK9, CTDNEP1, B2M, UCHL5, ORAI2, PFKFB1, NECTIN1, PSMD13, NEUROG1, RPS13, TAAR3P, TRIM10,
GIT2, XPO4, CHAF1B, MAPRE3, FANCA, ILRUN, SUMO4, GRM1, PML, ELL, KIF25, STX11, ANKLE2, WSCD2, BAZ2A, RABL6, RPL21, IGHG1, BNIP3, PGS1, CACNA1S, RPL30, SCN4A, EHMT1, PFKFB4,
ZXDC, PRAMEF11, RHOG, ABL2, KCTD2, OXSR1, UBIAD1, PLEC, TACR3, KMT2D, ZXDB, ADPRH, HTT, RECQL5, TCOF1, SLCO1A2, ANK1, LEPR, SLC2A1, COL7A1, ARHGEF1, EYA3, CLK3, SLC7A2, RGSL1,
TOP3A, OR2H1, NDST1, MAS1, PDGFB, SUMO2, MADD, DAO, ZNF609, RBP3, RREB1, PACS1, GCN1, RPIA, BET1L, KCNA2, SCAND2P, MPP3, KMT2A, DDX28, KLF17P1, LRP1, OBSCN, H1-6, FMNL1,
OR1D2, VAV2, CACNG5, CRKL, DEDD, OR1F2P, SLC19A4P, PXN, PSMG1, NEURL1, FUT9, CRYGC, SLC12A4, CACYBP, H1-1, RMND5A, RHO, LOC100288594, RPL3L, DHX34, TNNI3K, LARGE1, GABRG3, GCNT2, CACNB1,
DDX54, TUBA8, IGKV1D-8, PPP1R3A, PSME1, SMURF1, NFATC2IP, RUNX1, TBX5, RPS10, YY2, RPS16, LRAT, GTSE1, CD320, RPLP0, TNK2, ERC2-IT1, RPGRIP1, RCC1, ARR3, MYBBP1A, INTS1, PKD2L1, RPL24
